Gene set: GSE229973 3 V 6 CISPLATIN HUMAN
Species: Homo sapiens
Database: Enrichr library RummaGEO DrugPerturbations 2025
Study: GSE229973
Set type: genes differentially expressed after treatment with a drug or compound
Resource: https://rummageo.com/

Up-regulated or higher (1421):
AAR2, AATF, ABCE1, ABCF1, ABCF2, ABCG2, ABL2, ACD, ACSL4, ACTG1, ACTR1A, ADAMTS1, ADAP1, ADAT1, ADI1, ADISSP, ADM, ADPGK, ADRM1, AEN, AFAP1L1, AFG2A, AFG3L2, AGFG2, AGMAT,
AGPAT5, AIF1L, AIFM2, AIMP2, AKAP1, AKR1B1, AKR7A2, AKT1, ALDH1L1, ALDH6A1, ALG1, ALG10B, ALMS1, ALPP, ALYREF, ANAPC5, ANKLE2, ANKRD2, ANKRD28, ANKRD54, ANLN, ANP32A, ANP32B, ANP32E, ANXA3,
ANXA5, AP1G1, AP2M1, AP3M2, AP5S1, APH1A, APLN, APOBEC3B, APOO, APRT, ARCN1, ARF1, ARFRP1, ARG2, ARHGAP11A, ARHGAP18, ARHGAP19, ARHGDIB, ARHGEF39, ARID3B, ARL6IP1, ARMC6, ARPC5, ASAP1, ASB6,
ASF1B, ASPH, ASPM, ATAD2, ATAD3A, ATAD3B, ATAD5, ATF5, ATG4D, ATL3, ATOX1, ATP13A2, ATP13A3, ATP1B1, ATP1B3, ATP5MC1, ATP6V0A2, ATP6V0B, ATPAF1, ATRIP, AUNIP, AUP1, AURKA, AURKB, AXL,
B3GALT6, B3GNT9, BAG5, BAIAP2, BAZ1B, BCAP31, BCL2L1, BCL2L12, BCL7B, BCS1L, BDH1, BIN1, BIRC3, BIRC5, BLM, BMAL2, BOP1, BRAT1, BRCA1, BRCA2, BRI3BP, BRIP1, BUB1, BUB1B, BZW1,
C11orf24, C11orf68, C19orf25, C19orf47, C1GALT1, C1QBP, C2CD2L, C4orf46, C9orf40, CACYBP, CALB2, CALM1, CANT1, CAPN2, CASP2, CASP8AP2, CAV1, CAVIN1, CBFB, CBX1, CBX3, CBX5, CCAR2, CCDC137, CCDC85C,
CCDC86, CCHCR1, CCM2, CCNA2, CCNB1, CCNB2, CCND1, CCND2, CCND3, CCNE2, CCNF, CCNG1, CCNQ, CCT3, CCT4, CCT6A, CD274, CD276, CD2BP2, CD320, CDC20, CDC25A, CDC26, CDC45, CDC6,
CDCA2, CDCA3, CDCA4, CDCA5, CDCA8, CDK1, CDK2, CDK2AP1, CDK5R1, CDK5RAP1, CDKN2C, CDKN3, CDT1, CDV3, CEMIP2, CENATAC, CENPA, CENPB, CENPF, CENPH, CENPI, CENPK, CENPL, CENPM, CENPN,
CENPO, CENPQ, CENPS-CORT, CENPU, CENPV, CENPW, CENPX, CEP128, CEP152, CEP55, CEP78, CERK, CETN3, CFAP119, CFL2, CGAS, CHAF1A, CHAF1B, CHCHD3, CHD1, CHLSN, CHMP1A, CHMP4B, CHORDC1, CHPT1,
CHRNA5, CHSY1, CIP2A, CISD3, CKAP2, CKAP2L, CKLF, CLMB, CLN6, CLPTM1L, CLSPN, CLTB, CLTC, CLU, CLUH, CMAS, CMC2, CNDP2, COA1, COG4, COMMD10, COMMD4, COPRS, COPS7A, COQ2,
CORO1C, COTL1, COX4I1, COX5A, COX7B, CPAP, CPNE1, CPNE4, CPPED1, CPSF4, CRISPLD2, CRK, CS, CSE1L, CSK, CSRNP1, CSRP1, CSTF1, CSTF2, CTDNEP1, CTNNA1, CTNNAL1, CTNNB1, CTPS1, CTU2,
CUL4B, CYB561D2, CYBA, CYCS, CYP26B1, DAGLB, DARS2, DAZAP1, DBF4, DBN1, DCBLD2, DCK, DCTPP1, DDAH1, DDIAS, DDRGK1, DDTL, DDX23, DDX24, DDX39A, DDX39B, DDX46, DDX51, DDX54, DDX55,
DDX56, DEF8, DEGS1, DEK, DENND5B, DENR, DEPDC1, DEPDC1B, DHDDS, DHFR, DHX15, DHX16, DHX30, DHX35, DHX9, DIAPH1, DIAPH3, DICER1, DIS3L, DKC1, DKK1, DLAT, DLGAP5, DLST, DNA2,
DNAJA1, DNAJA3, DNAJC11, DNAJC2, DNAJC9, DNPEP, DNTTIP1, DOK7, DOLPP1, DONSON, DPH2, DPY19L1, DPYSL2, DRG2, DSCC1, DSN1, DTL, DTYMK, DUS1L, DUS2, DUSP4, DYNC2I2, E2F1, E2F2, E2F3,
E2F4, E2F7, EBNA1BP2, ECT2, EED, EEF1E1, EEF2KMT, EFHD2, EFTUD2, EHD1, EHD4, EIF2AK1, EIF2AK4, EIF2B1, EIF2B5, EIF3B, EIF3C, EIF4A3, EIF4E, EIF4H, EIF5, EIF5AL1, ELAC2, ELAVL1, ELOA,
ELOVL1, ELOVL5, ELP5, EMC10, EMC8, EMD, EME1, ENC1, ENO2, ENOPH1, ENTPD6, ENTR1, EPB41L2, EPCAM, EPHA2, EPS8, ERBIN, ERCC6L, ERGIC2, ERI1, ERLIN1, ERO1A, ESCO2, ESPL1, ETFA,
ETFB, ETS1, ETV4, ETV5, EVI2B, EWSR1, EXO1, EXOSC2, EXOSC8, EXOSC9, EZH2, EZR, F12, F3, FABP5, FAF2, FAM111A, FAM111B, FAM20B, FAM81A, FANCA, FANCD2, FANCG, FANCI, FASTKD3,
FASTKD4, FASTKD5, FBXL6, FBXO5, FBXW10B, FEN1, FERMT2, FGFRL1, FHDC1, FHOD1, FIGNL1, FIRRM, FKBP4, FLII, FN1, FN3KRP, FOSL1, FOXM1, FOXRED1, FSCN1, FST, FSTL3, FTSJ3, FUBP1, FUS,
FUT8, FXYD5, FZD2, FZD7, G3BP1, GALE, GALNT14, GAN, GAPDH, GAS2L1, GAS2L3, GCAT, GCDH, GCSH, GEMIN4, GEMIN5, GEN1, GET4, GFER, GGCT, GGH, GID8, GINS1, GINS2, GINS3,
GINS4, GK5, GLCE, GLE1, GLRX5, GLYCTK, GMNN, GMPS, GNA12, GNG5, GNL3, GNPDA1, GOLM1, GOT2, GPAT3, GPAT4, GPATCH11, GPATCH4, GPHN, GPN2, GPR176, GPR3, GPRC5A, GPRIN1, GRK6,
GRPEL1, GRWD1, GSPT1, GTF2F2, GTF2H4, GTF3C5, GTSE1, GUCD1, GXYLT1, H2AX, H2AZ1, H2AZ2, HABP4, HACD3, HASPIN, HAT1, HAUS6, HAUS7, HCCS, HDAC3, HDDC3, HELLS, HGH1, HIGD1A, HIRIP3,
HJURP, HM13, HMGA1, HMGA2, HMGB1, HMGB2, HMGB3, HMGN2, HMGXB3, HMMR, HNRNPA0, HNRNPA2B1, HNRNPAB, HNRNPH3, HNRNPL, HNRNPM, HNRNPR, HNRNPU, HOOK1, HOOK2, HOXA10, HOXA7, HSP90AA1, HSP90AB1, HSP90B1,
HSPA4, HSPA8, HSPBP1, HSPD1, HSPE1, HSPH1, HTATSF1, HUS1, HYLS1, HYOU1, IBA57, ICAM1, ICE1, ICMT, IDH2, IDH3A, IDH3B, IFRD2, IL7R, ILF2, ILF3, INAFM2, INO80E, INTS8, IPO4,
IRAK1, ISG20L2, ISOC1, ITGAE, ITGBL1, ITPK1, JADE1, JMJD6, JPT1, KATNBL1, KAZALD1, KBTBD8, KCNN4, KCTD5, KCTD9, KDELR1, KDELR2, KDM1A, KEAP1, KIAA1755, KIF11, KIF14, KIF15, KIF18A, KIF1C,
KIF20A, KIF20B, KIF22, KIF23, KIF2C, KIF4A, KIFC1, KIFC3, KLC1, KLHL18, KLHL22, KLHL42, KMT5A, KNL1, KNSTRN, KNTC1, KPNA2, KPNA3, KPNB1, KRT18, KRT8, KTI12, LACTB, LARS2, LAS1L,
LASP1, LBR, LDHB, LDHD, LDLR, LETM1, LIF, LIMCH1, LIMK1, LINS1, LMAN2, LMNA, LMNB1, LMNB2, LOC112694756, LRCH1, LRIG1, LRP12, LRP8, LRR1, LRRC45, LRRC59, LRWD1, LSM14B, LSM6,
LTV1, LY6K, LYAR, LYRM4, MACIR, MACROH2A1, MAD2L1, MAFG, MAFK, MAGEA4, MAGOHB, MALSU1, MAMLD1, MANEAL, MAP2K1, MAP2K3, MAP4K4, MAP6D1, MAPK1, MAPK8, MAPKAPK3, MAPRE1, MASTL, MATCAP2, MBD1,
MCAM, MCAT, MCFD2, MCM10, MCM3, MCM4, MCM5, MCM6, MCM7, MCM8, MCRIP2, MCTP1, MCUR1, MED22, MELK, MEPCE, MESD, METTL13, METTL3, MFHAS1, MFN2, MGAT5B, MICOS10, MIS18A, MIURF,
MKRN2, MLEC, MLF2, MMS22L, MND1, MNX1, MOGAT1, MOGAT2, MOK, MON1A, MPHOSPH6, MPHOSPH9, MPV17, MPZL2, MRGBP, MRM2, MRPL35, MRPL37, MRPL38, MRPL50, MRPL51, MRPL9, MRPS17, MRPS31, MRPS5,
MRPS9, MRRF, MRTO4, MSANTD3, MSH2, MSH6, MSTO1, MTCH1, MTDH, MTERF3, MTFP1, MTFR2, MTG2, MTHFD1, MTMR4, MUL1, MYBL1, MYBL2, MYEOV, MYH2, MYO19, MYPN, NAA15, NAA50, NACC1,
NAGLU, NASP, NAT8, NCAPD2, NCAPD3, NCAPG, NCAPG2, NCAPH, NCAPH2, NCBP1, NCEH1, NCLN, NCS1, NDC1, NDC80, NDFIP1, NDUFA12, NDUFAB1, NDUFS5, NDUFS6, NEDD4L, NEIL3, NEK2, NEK6, NELFCD,
NEMP1, NETO2, NFE2L3, NFKBIE, NHERF2, NIBAN2, NIPAL1, NLE1, NME1, NME7, NMRAL1, NMT1, NOC2L, NOL6, NOL7, NOLC1, NOM1, NOP56, NPDC1, NPLOC4, NPM1, NPPC, NR2F1, NRM, NSD2,
NSF, NSMF, NSUN2, NSUN5, NT5DC2, NTHL1, NTMT1, NUAK2, NUCKS1, NUDC, NUDCD1, NUDT1, NUDT14, NUDT15, NUDT16L1, NUF2, NUFIP1, NUP107, NUP153, NUP155, NUP188, NUP37, NUP50, NUP54, NUP62,
NUP85, NUP93, NUP98, NUS1, NUSAP1, NUTF2, ODF2, OGDH, OGFR, OIP5, OPN3, ORAI2, ORC6, OSBP2, OSBPL10, OSR2, OXCT1, OXNAD1, P3H2, PA2G4, PADI1, PAFAH1B2, PAICS, PALS1, PANK2,
PAPOLA, PAQR4, PARP1, PARP2, PAXX, PBK, PCLAF, PCNA, PCYT2, PDCD7, PDE12, PDGFB, PDIA3, PDIA4, PDIA6, PDLIM2, PDLIM7, PDS5A, PDXDC1, PDXK, PEBP1, PES1, PEX26, PFKP, PGAM4,
PGAP6, PGP, PGRMC1, PHAX, PHB1, PHB2, PHF19, PHF5A, PHLDA2, PHLPP2, PI4K2B, PIF1, PIGT, PIGU, PIGW, PIM3, PIMREG, PIP5K1A, PITHD1, PITPNA, PITPNB, PKM, PKMYT1, PKN3, PKP2,
PLAC8, PLAUR, PLIN4, PLK1, PLK2, PLK4, PLOD1, PM20D2, PMEPA1, PMF1-BGLAP, PMPCA, PNN, POC1A, POFUT1, POGLUT3, POLD1, POLD2, POLDIP2, POLE, POLE2, POLGARF, POLK, POLR1A, POLR1B, POLR1E,
POLR1G, POLR2I, POLR2L, POLR3G, POLR3H, POMGNT2, POMP, POTEF, PPARGC1B, PPID, PPIF, PPIH, PPM1G, PPME1, PPP2CA, PPP2R2A, PPP3CA, PPP4R3A, PPP5C, PPY, PRC1, PRDX1, PREB, PRELID1, PRICKLE1,
PRIM1, PRIM2, PRKAG2, PRKAR1B, PRKAR2A, PRMT5, PROSER1, PRPF19, PRPF3, PRPF4, PRPF6, PRPS1L1, PSMA3, PSMA4, PSMA7, PSMB6, PSMC1, PSMC3, PSMC3IP, PSMC6, PSMD12, PSMD2, PSME3, PSMF1, PSMG2,
PSRC1, PTBP1, PTGES2, PTGES3, PTPN1, PTPN11, PTPN9, PTPRA, PTTG1, PUF60, PUS1, PUSL1, PWP2, PXDN, PXMP2, PYCR3, PYDC1, QTRT2, RAB33B, RAB35, RAB36, RAB7A, RABGGTB, RABL6, RAC2,
RACGAP1, RAD18, RAD21, RAD51, RAD51AP1, RAD51C, RAD54B, RAD54L, RANBP1, RANBP6, RANBP9, RANGAP1, RASSF7, RBBP4, RBKS, RBL1, RBM12, RBM14-RBM4, RBM19, RBM25, RBM47, RBMX, RCAN2, RCC1, RCC1L,
RECQL, RECQL4, REEP5, RELL2, RELT, REPIN1, REPS1, RER1, REX1BD, REXO1, REXO4, RFC2, RFC3, RFC4, RFC5, RFT1, RFWD3, RGS19, RHBDD3, RHNO1, RHOBTB2, RIMS2, RMDN3, RMI1, RMI2,
RNASE3, RNASE7, RNASEH1, RNASEH2A, RNASEH2B, RNASEH2C, RNF114, RNF166, RNF40, RNPS1, RPL36AL, RPRD1B, RPS26, RPS6KA1, RPUSD1, RRAD, RRM1, RRM2, RRP7A, RRP9, RTKN, RTL10, RTN4, RUMY2, RUMY4,
RUSC1, S100A10, SAC3D1, SACK1D, SACS, SAE1, SAFB, SAMD4A, SAPCD2, SART3, SBNO1, SCAMP2, SCG2, SCO1, SDF2L1, SDF4, SEC13, SEC61A1, SEH1L, SEMA7A, SENP3, SEPTIN7, SERPINB7, SERPINB8, SERPINE2,
SF3A3, SF3B3, SF3B4, SFPQ, SFXN1, SFXN2, SFXN5, SGO1, SH2B2, SH2D5, SH3BGRL3, SH3TC2, SHCBP1, SHLD2, SHPK, SIGMAR1, SIVA1, SKA1, SKA3, SLBP, SLC10A3, SLC12A2, SLC16A14, SLC16A3, SLC19A1,
SLC20A1, SLC25A10, SLC25A11, SLC25A15, SLC25A19, SLC25A21, SLC25A24, SLC25A25, SLC25A37, SLC25A39, SLC25A5, SLC26A2, SLC29A1, SLC2A1, SLC2A6, SLC35A4, SLC36A4, SLC37A1, SLC39A1, SLC39A8, SLC4A2, SLC52A2, SLC5A6, SLC66A2, SLC68A1,
SLC6A6, SLC7A6, SLC7A8, SLCO4A1, SLF1, SMARCA5, SMARCB1, SMARCD1, SMC4, SMIM10L1, SMIM12, SMPD4, SMYD4, SNAPC1, SNRNP25, SNRPA1, SNRPB, SNRPC, SNRPD3, SNUPN, SNX8, SOAT1, SOX15, SP4, SPAG1,
SPAG5, SPART, SPC24, SPC25, SPDL1, SPECC1L, SPHK1, SPICE1, SPOUT1, SPRYD7, SRFBP1, SRMS, SRPRA, SRRT, SRSF1, SRSF10, SRSF2, SSH1, SSNA1, ST14, ST3GAL1, ST3GAL4, STARD13, STARD3NL, STARD7,
STAU1, STEAP4, STIL, STMN1, STMN3, STRBP, STX18, STX3, SUCO, SUGT1, SURF2, SURF4, SURF6, SUSD1, SUV39H1, SUZ12, SYNGR2, SZRD1, TACC1, TACC3, TAF5, TANGO2, TANK, TARDBP, TARS2,
TATDN2, TBC1D2, TBC1D26, TBCA, TCF19, TCN1, TCOF1, TCP1, TDG, TDP1, TEAD4, TEDC1, TEDC2, TENT5B, TEX261, TFRC, TGFA, TGFB2, TGFBR2, TGM2, THBS1, THEM6, THOC3, THOP1, TICRR,
TIMCC, TIMELESS, TIMM17A, TIMM21, TIPIN, TK1, TLNRD1, TM4SF19, TMC5, TMED1, TMED9, TMEM106C, TMEM109, TMEM14A, TMEM158, TMEM39B, TMPO, TMPRSS4, TNFRSF10A, TNIP1, TOE1, TOMM34, TOMM40, TONSL, TOP1,
TOP2A, TOP3A, TOPBP1, TOX4, TP53BP2, TPD52L2, TPI1, TPM3, TPM4, TPRN, TPX2, TRAF3, TRAF4, TRAIP, TRAM2, TRAPPC2L, TRAPPC4, TRIM8, TRIP11, TRIP13, TRMT2A, TRMT2B, TRMT61A, TRMU, TROAP,
TRPM2, TSEN54, TSLIG3A, TSPAN17, TSPAN3, TSPAN4, TSR1, TTC19, TTC4, TTI1, TTK, TTLL12, TUBA1B, TUBA1C, TUBA4A, TUBB, TUBB3, TUBB4B, TUBG1, TUBGCP5, TWNK, TXLNA, TXNDC5, TXNL4A, TXNRD2,
TYMS, U2AF2, U2SURP, UAP1, UBE2C, UBE2I, UBE2J2, UBE2K, UBE2L3, UBE2N, UBE2S, UBE2T, UBE2V1, UBE3C, UBL4A, UBR7, UBTD1, UCHL5, UFD1, UHRF1, UIMC1, UNC5A, UNG, UPF3B, UQCC1,
UQCRQ, URB2, URGCP, URM1, USP1, USP14, USP15, USP18, USP32, USP5, UTP11, UTP20, VAPB, VCP, VDAC1, VDAC3, VIPR1, VKORC1L1, VOPP1, VPS36, VRK1, WBP11, WDR1, WDR20, WDR36,
WDR43, WDR5, WDR54, WDR55, WDR62, WDR76, WDR77, WDR82, WDR89, WNT5B, WNT7B, WRAP53, WRNIP1, WWC1, XPO1, XPO6, XRCC2, XRCC3, XRCC6, XTBD1, YDJC, YRDC, YTHDC1, YTHDF1, YWHAB,
YWHAE, YWHAG, YWHAH, YWHAZ, ZC3H13, ZDHHC12, ZDHHC23, ZDHHC7, ZFYVE21, ZNF138, ZNF165, ZNF365, ZNF367, ZNF530, ZNF689, ZNF699, ZNF703, ZNF714, ZNF92, ZWILCH, ZWINT

Down-regulated or lower (637):
PHKA1 ARHGDIG PMP22 MCC DHRS3 TMC4 EFNA1 AGPAT4 BCLAF3 ADGRL3 METAP2 SMIM26 PRKX GLUL GNAI1 TRIB3 GRIPAP1 GDAP2 PARD3 ITGB6 GGACT CFLAR ARSA SPATS2L LAMP2
RAPGEFL1 SAP30L TBC1D25 BRWD1 ARGLU1 RNPC3 TMEM167B KLF3 MTUS1 SUPT7L C1S RIPK4 WDR91 AQP3 TMEM140 CERS4 SCD ITGAV ACSL1 RPAP2 PTK2 KRT5 COL4A1 CLDN15 CAMK1D
FGF1 RAB26 FYCO1 TREM1 C1R EDARADD CIRSR HERPUD1 IFITM3 EXOC6B RPS6KA3 HLA-F KDM5B TIMP3 MAN1A2 CD109 KLK10 CLYBL UBE2L6 CD46 KDM4A TRAPPC2 TMTC4 RETREG3 ZNF266
TRIM6-TRIM34 VWA5A FKBP9 ESYT2 FBXO32 APOL3 SHFL ZFAND3 N4BP2L2 SACK1E ELF3 JAK1 SLURP2 TM7SF2 GSDMB SLC38A1 CES2 LDHD IRF6 PTPN4 ANK3 CAMK2D ABLIM1 TAB3 FGD6
ETS2 BCAS3 C5 PWWP2B REPS2 TP63 CNTNAP3B RSF1 MMRN2 TOP1MT PKN1 ECHDC2 LRIG2 USP40 OTUD5 ACADVL ATG13 ZC3H12B PLCB1 HRK LURAP1L ANXA9 RAG1 PHF8 MYL5
LAMP1 ZNF385C DNAJC22 LIMK2 MVP SLC9D1 ADCY10 WDR13 PCDHGB4 ALDH3A2 FIG4 SMARCA1 PNRC1 EML2 LTBP3 AHCYL1 TBL1X DSCAM CTTNBP2NL TRIM29 DDIT4 MXI1 TMEM86A CCNG2 NMRK1
TMT1A SPAM1 BTN3A3 ACSL3 ADD3 NECTIN4 EEF2 ZNF362 H2AC6 SETDB1 SPSB3 DSG3 TMEM43 KCTD15 DOK4 CNGA4 WDR45 CLDN7 CFAP73 ARHGAP29 ACP3 SCNN1A PSD3 CTNND1 ST6GALNAC2
TDRP CYFIP1 EIF4E3 OR51B4 CDNF CHMP1B COL4A5 MYCBP2 RTN3 RTN4RL2 GABRE PKP1 CTSD TSKU OGA VAT1 HEATR5B MARCKS BTG1 PIGZ SERPINB13 PRKAG3 ZNF333 ZXDB KLK6
APOL1 ZNF33B PPIP5K1 CAPN14 GOLGB1 BTAF1 OFD1 SLFN5 HFE EMX1 EDIL3 SLC2A12 AFAP1L2 BCKDHA DSC3 STC2 TMEM260 TOM1 MON2 DNASE2 USP28 COQ8A TBC1D32 NAXD PBXIP1
TRIM44 COBLL1 ATP2B4 SCPEP1 OR51B6 CFI CARD8 GRTP1 DMTF1 CYP4F3 WBP1 RHBDD1 ARID4A RBCK1 APP IFI16 GTPBP2 ALDH3B2 CYBRD1 CD300A BTBD3 ORAI3 RSBN1 LOC102724023 KDM4C
NBR1 CREG1 ACAD11 SQLE PRSS27 FMNL3 CNOT6L MIMS2 EXOC4 IL17RC BRWD3 IL17RE RAB30 TACSTD2 DENND2B RBM43 MANBA CARS1 IARS1 PIK3C3 INPP5F ERV3-1 GTF2IRD2B PLD3 C2orf68
LZTS3 ZNF580 KMT2E SMIM14 RFX2 LRSAM1 LIN7A PCMTD1 JAK3 TMEM67 CCNL2 CHORDC1 CDKN2B FBXL4 ESRP1 CTDSP1 HDLBP LRIG3 ANXA8L1 SIRT2 DENND5A GJA1 SYBU WDR11 COL28A1
PRKCSH PTPRD KMT5B F2R DKK3 FMN1 LCN2 DDX60 CALM3 KLF6 PPM1J PGPEP1 PRXL2A TLL2 BICDL2 TRIML1 RSAD2 TLE5 NCOR1 IFIH1 ZNF514 PHF21A SLC25A43 FNBP1L HSD17B4
NCOA3 MBNL2 FLYWCH1 ARMC12 DHRS1 PCMTD2 TIA1 TTR SFTPA2 TNNI2 ZNF117 PROS1 SEMA3E CYP4F8 ZNF780B NFE2L1 CROT SGPL1 JAG1 NHS APBB2 PRRG4 TTC17 OGT FBLN1
PHYH PNISR ABTB3 TTC14 RHOV KLF4 ASB13 ZFP90 NEBL UBN2 HCFC1R1 GBP2 PERP TMEM41B PRSS16 B3GAT3 ERO1B STK25 FAM171B ACSL5 PNKD ZNF497 AHR KLHDC8B OSMR
GPCPD1 ITGA2 VPS39 ADGRV1 C1RL CCNI GLYAT KLF5 PCK2 KLHL24 C12orf76 SYT17 FYRD1 FKBP10 H1-0 ABCA5 CHAC1 PRPF18 SLC48A1 SLC7A11 TPP2 SLC27A1 METTL8 DOCK9 ANKRD29
HES2 SLC52A1 VSNL1 UBXN6 MARCKSL1 SESN2 TRAF3IP2 BBS2 ERBB3 CITED4 HDGFL1 DGLUCY ARF6 RBL2 HCAR2 LITAF HAPLN3 KLF7 TTC21B OS9 ANKZF1 GIGYF2 AJUBA THBS3 ARHGAP21
FLOT2 TMPRSS4 SBF2 ERCC5 PPFIBP1 SP100 EXD3 TMOD2 ZNF558 CIDEB CASK ERICH2 OPTN MAGEA3 HOOK2 PIGU VPS13C AGO4 ARRDC4 CIRBP VAV3 BIVM MEF2A AARS1 XPR1
TRAK1 ZNF248 PIBF1 PBX1 GSN LZTS1 SACK1B IER2 CARM1 TRIM33 CALD1 CPED1 TCF7L2 MMP11 CLASP1 LYPD2 MID1IP1 DST DYNC2I1 PDPK1 RETSAT WDR26 RABGAP1 TJP3 TTLL3
PDCD4 MSL3B PARP9 PAN3 STIM1 PNPLA6 PDLIM1 ABI1 CERS6 MFSD6 CPA4 DALRD3 ANKMY1 TMCC3 HSPB1 DPYD PARP14 SP140L SLC25A6 GYPE TBCEL STING1 ATP6AP2 ZNF623 HDAC5
TMC7 CTIF RGS12 FAAH2 USP49 DMD MED14 SARM1 ZNF512 OPHN1 GRAMD1C ITGA6 SCAMP1 DIPK1A KYNU WNT10A ADAM22 PLEKHA1 OSBPL1A ACSL6 FOXR2 GRB7 IFI44 JRKL PLEKHG1
TSPAN1 SCN8A MMP28 SLC1A5 DOK7 GCSAM BMP7 ASS1 ALPK1 TANC1 IFT81 IFT80 ZKSCAN8 SLC9C1 ARHGEF2 NIBAN1 FMNL2 MAP2K6 TRPV6 MLLT10 JARID2 CASP1 MBTD1 MPZL1 SREBF2
CTDSP2 SNX19 PTPN13 DHRS7 ALDH3B1 KLF11 ING4 SGMS1 ARPIN-AP3S2 MAN2B1 BSDC1 DENND2C NDRG1 WASL DCAKD WSB1 SLC30A7 KRT15 SPG11 CCDC146 DCAF10 SLC5A3 PGAP1 RNASEH2A EXOC7
CDH15 DDX17 APOL6 FOXO4 NABP1 PPFIBP2 UPF3A SLC9A7 YPEL2 KIZ ATF7IP2 ARRDC2 CHST15 KLF10 LRG1 MAGEA6 IRF1 TANK ARHGEF7 TEAD2 GAS2L2 SLC38A2 WLS HBP1 USP48
ZNF358 RABL2A HEXIM1 FLRT2 IRF9 RAB5B VPS8 SYTL1 UNC5B GALNT15 ITPKC RCOR3 CTSO RB1CC1 FXYD3 SNCG NHERF1 SMARCD3 SLC25A27 MXD4 ADAMTS15 BBC3 OAS1 ZKSCAN2 MTURN
PRSS8 NIPAL4 GPNMB ROGDI MOSPD2 PPP2R5B BTN3A1 AZIN2 TMEM117 OASL SLC6A9 ANO6
